Gene list: BRD-A13133631_FLUOROMETHOLONE_A549_24.0_h_10.0_um
Species: Homo sapiens
Database: Harmonizome dataset LINCS L1000 CMAP Signatures of Differentially Expressed Genes for Small Molecules
Set type: small molecule perturbation
Association: gene-small molecule associations by differential expression of gene following small molecule perturbation
Measurement: gene expression by L1000 assay

Increased expression (66):
IGHM, DDIT4, GATA3, S100A8, IGL, S100A7, KLF6, GNAS, SLPI, ACSL1, CDKN1A, MAPT, KRT14, S100A9, MTSS1, NFKBIA, CCL20, ABLIM1, PRKAR2B, PTGES, MAOA, SLC16A7, KRT6A, SERPINE1, ZFP36,
TSC22D3, PDCD4, MYO1B, PRKCD, 1060P11.3, SYBU, VAMP8, DUSP1, PIK3R1, CTDSPL, DDC, RHOBTB3, FKBP5, TXNIP, STAT1, GCH1, GLRX, AKR1C2, PEG10, OXA1L, PRKAG2, DSP, ZBTB16, PDLIM1, DNAJC15,
SAT1, GADD45B, SERPINA3, MCL1, ACAA2, FLG, CSTA, CPM, GPM6B, IGKC, FN1, AREG, PER1, TSKU, COL4A5, CAVIN2

Decreased expression (49):
- APOBEC3G (apolipoprotein B mRNA editing enzyme catalytic subunit 3G)
- ATF5 (activating transcription factor 5)
- ATP1B1 (ATPase Na+/K+ transporting subunit beta 1)
- AXL (AXL receptor tyrosine kinase)
- BACE2 (beta-secretase 2)
- CCL2 (C-C motif chemokine ligand 2)
- CDC20 (cell division cycle 20)
- CDCA4 (cell division cycle associated 4)
- CLU (clusterin)
- CSRP2 (cysteine and glycine rich protein 2)
- CXCL14 (C-X-C motif chemokine ligand 14)
- DDB2 (damage specific DNA binding protein 2)
- DUSP4 (dual specificity phosphatase 4)
- EMX2 (empty spiracles homeobox 2)
- ENPP1 (ectonucleotide pyrophosphatase/phosphodiesterase 1)
- ETV5 (ETS variant transcription factor 5)
- FOSL1 (FOS like 1, AP-1 transcription factor subunit)
- FOXG1 (forkhead box G1)
- FSTL1 (follistatin like 1)
- GPNMB (glycoprotein nmb)
- GREM1 (gremlin 1, DAN family BMP antagonist)
- HOPX (HOP homeobox)
- ID4 (inhibitor of DNA binding 4)
- IER3 (immediate early response 3)
- IGFBP3 (insulin like growth factor binding protein 3)
- IGFBP7 (insulin like growth factor binding protein 7)
- MAP7 (microtubule associated protein 7)
- MCM5 (minichromosome maintenance complex component 5)
- MID1 (midline 1)
- MYL6B (myosin light chain 6B)
- NEMP1 (nuclear envelope integral membrane protein 1)
- NIBAN1 (niban apoptosis regulator 1)
- PDE4B (phosphodiesterase 4B)
- PMP22 (peripheral myelin protein 22)
- PROM1 (prominin 1)
- PTGS2 (prostaglandin-endoperoxide synthase 2)
- PTN (pleiotrophin)
- RAB31 (RAB31, member RAS oncogene family)
- RAP1GAP (RAP1 GTPase activating protein)
- RBFOX2 (RNA binding fox-1 homolog 2)
- SNAP25 (synaptosome associated protein 25)
- SPARC (secreted protein acidic and cysteine rich)
- SPARCL1 (SPARC like 1)
- STK32B (serine/threonine kinase 32B)
- TGFBI (transforming growth factor beta induced)
- TMEM158 (transmembrane protein 158)
- TNFRSF11B (TNF receptor superfamily member 11b)
- TSPAN8 (tetraspanin 8)
- WIF1 (Wnt inhibitory factor 1)
